fragile X syndrome DOID-14261 human GSE7329 sample 809
Homo sapiens, Enrichr library Disease Perturbations from GEO

Study: GSE7329
Set type: genes differentially expressed in disease samples or models against controls
Resource: http://www.ncbi.nlm.nih.gov/geo/

Up-regulated or higher (312):
ABCG4 ACKR3 ACVR2A ADCY1 ADH4 ADM AFAP1L2 AK4 AKAP4 AMPD3 ANKRD34A ANKRD34B ANKRD37 APOC1 APOLD1 ARMCX2 ARMH4 ATF5 ATP4A ATP4B ATRNL1 BCL2L14 BEX1 BEX2 CCDC178
CCDC185 CCDC74B CCL17 CCL18 CCL22 CCT6B CD1D CD28 CDH1 CDKL5 CETP CFAP47 CGREF1 CHST9 CIMIP5 CLC CLDN14 CLIC2 CLIC6 CLIP4 CLYBL CMKLR1 CMTM2 CNIH3 COL11A1
CREB5 CREBRF CRISPLD1 CRTAM CRYBB2 CRYBB2P1 CSF1R CSF2 CYB5R2 CYP1B1 DAPK2 DCDC1 DDX43 DENND5A DKFZP564C152 DKFZP586K1520 DLGAP2 DMKN DNAJC12 DNAJC5B DUSP23 DYNLT5 EBLN3P EDAR EGR2
EGR3 ELMOD1 ENOX1 ENPEP ENPP6 EPCAM EPHA6 ETNPPL ETV7 EXPH5 FA2H FAAH2 FAM161A FAM167A FAM228A FAM81A FAM89A FANK1 FBP2 FHL2 FLJ40712 FLVCR1-DT G0S2 GAA GABRR2
GGACT GHSR GIMAP1 GIMAP4 GIMAP5 GIMAP7 GLYATL1 GNG12 GPER1 GPR157 GPRC6A GRB14 GSTA5 H4C13 H4C2 H4C4 HAGLROS HAO2 HCK HECW2 HEYL HILPDA HLA-DPB2 HMGA2 HTR2B
IGFBP2 IGSF10 IL13 IL13RA1 IL1B IL2RA IL7R ITGA1 IVL JAKMIP1 JAM2 KCNA1 KCNJ8 KCNMB2 KIAA1210 KIAA1549L KIF5C KLF7 KLHL6 KLRG2 KRTAP9-3 KRTAP9-8 LAMB3 LAMP3 LARGE1
LARP6 LDHAL6A LGALS14 LGALSL LILRB3 LINC00507 LINC00907 LINC01312 LINC01370 LIPC LMO2 LOC100130156 LOC100130744 LOC100133091 LOC100507431 LOC100996342 LOC100996425 LOC101929384 LOC644450 LY6K LYRM9 MAL MDGA1 MFSD6L MIA
MMP20 MNDA MTX3 MUC15 MYADML2 MYOM2 NAPSA NAPSB NBPF19 NEUROG2 NEXN NIBAN3 NID2 NINL NKAIN3 NLRP8 NOTCH2 NPNT OLR1 OR7D2 P2RY1 P2RY14 P3H2 P4HA2 PAGE4
PBX4 PDE7B PDGFRL PDLIM3 PEBP4 PLAAT2 PLAAT3 PLAG1 PLEKHA1 PLEKHF2 PLN PLPPR5 PPP1R3B PRINS PRKCH PRKCZ PRRX2 PTK2 PTPN21 PTPRD RASSF4 RBMY2FP RGCC RGL4 RIMKLA
RMDN2 RP1 RSPH1 RTL9 RYR2 S100A6 S100A7A SAMD12 SAXO2 SCN2A SEL1L3 SERPINA13P SERPINB2 SETBP1 SFRP4 SHE SHISA3 SHROOM3 SLC13A3 SLC16A3 SLC18A2 SLC27A5 SLC2A14 SLC47A1 SLFN5
SMIM14 SMIM3 SMO SNHG5 SNTG2 SORCS3 SPATA31A7 SPINK13 SPINT2 STAG3 STAR STK32A STXBP5L SV2B SYBU SYNPO2L TACSTD2 TCF7 TERB1 TERB2 TESC TIAM2 TMEM163 TMEM200A TMEM204
TMEM268 TMOD1 TNFRSF8 TNFSF11 TPRG1 TRBV5-4 TRIM52-AS1 TSPAN11 TSPAN7 TSPYL5 TUBB2B UACA UBD UBE2Q2P16 UBN2 UNC13C UNQ6494 VIP VLDLR-AS1 VWC2L WASF1 WDR11-DT WDR17 WDR87 WNT3A
XAGE3 XKR4 ZCCHC12 ZFHX4-AS1 ZG16B ZNF239 ZNF329 ZNF595 ZNF826P ZNF847P ZP4 ZSWIM5

Down-regulated or lower (288):
BFSP2-AS1, IGLL1, PPIC, CNN3, FNDC4, RAET1E-AS1, LOC441052, CDKL2, TTTY20, CEP70, NSG1, CDO1, H1-0, MARVELD1, TMEM184B, LGALS8-AS1, TNN, STEAP2, LOC101927811, STEAP1, TCN1, CLEC4E, TEAD4, IGF2BP1, TBL1Y,
STRA8, GTSF1, WASH2P, CRYM, SPATS2L, PRG4, ISL2, NAA60, RFPL4B, CARD9, HJV, LINC00937, PRICKLE1, GLIPR1L1, CAPN1, NCF4, CA2, CLTC-IT1, ALDH7A1, CARMIL1, PEG3, LOC101929147, GABRA3, SRSF6, MYO10,
AGTR2, HOXA4, ADPRHL1, DPP4, CST3, MT1B, HACD1, FSD2, IRS1, CD27, TDO2, EDNRB, RRM2, FOS, OGFRL1, MYO6, CEBPD, CNKSR3, SASH1, VIM, DCAF15, IPCEF1, GLRA2, COL9A3, SORBS3,
FLRT3, SPRY2, MGC15885, LRRC4C, CSGALNACT1, UGT2B15, FCRL5, JAZF1, UGT2B17, ID2, PDGFD, PITX2, MLC1, BFSP2, CST5, PPARG, WASF3, IGKV3-20, DOCK8-AS1, SIPA1L2, CPM, ACTN3, ABHD15, MT2A, DCDC2,
RBPMS-AS1, IFTAP, NQO1, IFIT1, PRDM1, SAMD5, UGT2B10, CYAT1, SLC25A31, ACP3, SYTL3, NPM2, B4GALT3, CACNB4, BEND6, XBP1, CCN1, BRCA2, AREG, CLEC4D, FXYD2, HASPIN, TENT5A, NPPC, LRRC1,
UGT2B11, RASSF6, GRAMD2B, MCC, TMTC1, UCHL1, GPR18, ZNF114, ALDH2, NDN, SORBS2, ESPNL, EPHB1, FMR1, ZNF462, LRRN1, PTPRK, TLR2, PLS1, TBX15, GAREM1, FILIP1, MT1F, EFNA5, RBMS1,
KCNK13, H1-2, LAMB1, CDKN2A, H1-4, PHF12, ACTN1, IGHV3-30, UCP2, PPP5C, RGS13, MED18, ABCC12, S100A8, AS3MT, IGHV3-48, IGHV4-31, DEFB114, KANSL1L, SUCNR1, IGLV6-57, MICOS10P1, CHST12, SYNM, NBEA,
KIF25, FER1L5, TRH, FBF1, LRRK2, TNFRSF21, H2BC13, MT1M, FARP1, FAR2, PPP1R26, ARRB1, MT1X, KCTD15, RBPMS, LGALS3, FAM47E, CYP2J2, BAMBI, RGS20, YIPF3, CD24, POMC, NKX6-2, PALLD,
PLBD1, IGHM, LHFPL3-AS2, ERLN, BMP2, GMPR, MAN2A1, RASL10B, SPP1, FCRL4, PLXDC2, RIMS3, LINC00926, SELL, HBD, H1-3, SLCO2B1, KLK6, MYBPC2, H3C14, LAMP5, PLEK2, SBF1, CCDC144BP, HS3ST1,
ERICH5, H2AC7, ZFP36, KLHL34, MACC1, ADORA2B, PTPN13, TGFB1, ATOSA, H2AC16, CD38, RGS7BP, C7orf57, LAG3, CCDC198, NLRP10, RSAD2, GALNT14, AMBP, EPS8, NTF4, TEP1, LOC728743, IGLV1-44, OCR1,
KRT75, RASSF8-AS1, APBB2, JAML, CHL1, MTCL1, CXCL10, NCOA1, DDC, DUSP6, CSRP2, KCNV1, C8B, S1PR1, TMIE, PRTFDC1, GAL3ST1, RHOU, XCL2, TNIP3, PHOX2B, CMPK2, CTDSPL, IGLV@, LHFPL1,
LIN7A, ART3, TTLL3, MCTP1, SLC27A2, TFAP2B, CD96, TENT5C, JCHAIN, RGS2, ISG15, CRIM1, TREX2
